# LJP005 HT29 24H-vemurafenib-10

Organism: Homo sapiens
Source: Enrichr library LINCS L1000 Chem Pert
Set type: genes differentially expressed after treatment with a drug or compound
Resource: https://clue.io/

Up-regulated or higher (184):
ABAT, ABCA1, ACKR3, ACSF2, ADH1C, AKR1C3, ALDH1A1, ALDH2, ALDH5A1, AMACR, ANKRD10, ANPEP, ANXA4, AOC1, ARID4B, ARMCX1, ARMCX3, ASAH1, AUH, BASP1, BAZ2B, BCL6, BDH2, BEX1, BEX4,
BNIP3L, C1orf115, CALCOCO1, CALML4, CAT, CBLB, CCNG1, CCNG2, CCPG1, CDH17, CDKN1C, CEACAM5, CEBPA, CES2, CFB, CFI, CLIC5, CRYL1, CTSA, DAB2, DDAH2, DDIT4, DDX17, DDX3Y, DECR1,
DEFB1, EIF1AY, ELF3, ERBB2, ERBB3, FABP3, FBLN1, FGFR2, FOLR1, FOXN3, FOXO4, GABRP, GCC2, GPX3, GSN, GSTK1, GULP1, H2AC25, H2AC6, H2BC5, HADHB, HBP1, HECA, HLA-E, HLA-F,
HMOX1, HSD17B4, IDH1, IDS, IGBP1, JUN, KDM3A, KDM5D, KLHL24, LAMP2, LCN2, LXN, LY75, MAF, MAOA, MAP3K8, MINDY1, MME, MUC13, MVP, MXI1, N4BP2L2, NBR1, NMRK1, NNMT,
NOP53, NUPR1, OLFM4, OPTN, ORAI3, PBLD, PBXIP1, PCK1, PDCD4, PDZK1, PDZK1IP1, PHYH, PIK3IP1, PLEKHA5, PLPP3, PROM1, PROS1, PRR15L, PRSS8, PRUNE2, PSAP, PSMB8, PTGDS, PTPRK, QPCT,
QPRT, RAB29, RARRES1, RBKS, REG1A, RHOQ, RNASE4, RNF103, RPL31, RPS4Y1, RRAGC, RSRP1, SAT1, SCGB2A1, SEL1L3, SELENBP1, SELENOP, SEPHS2, SERPINA1, SERPINF1, SESN1, SH3BGRL, SH3YL1, SLC26A2, SLC2A3,
SLC35E2B, SLC3A1, SLC44A4, SLC4A4, SLC67A1, SLPI, SNX2, SOS2, SOX4, SPATA20, SPINK1, ST13, ST6GALNAC2, STAT3, SYF2, TMEM59, TMT1A, TNFSF10, TOX, TPP1, TSC22D3, TXNIP, UCP2, VDAC1, VIM,
VPS13C, VWA5A, WDR45, WFDC2, WIF1, WIPI1, YPEL5, ZKSCAN1, ZNF277

Down-regulated or lower (163):
ID1, SNRPD1, GINS2, SRM, NHP2, CDC42, CENPA, RFC3, GTSE1, PNP, EFEMP1, ATAD2, CSE1L, CTPS1, BOP1, CDC45, PFAS, BIRC5, SKP2, CIT, MKI67, VRK1, MCM2, BYSL, CENPU,
NOLC1, APOBEC3B, MYBL2, PRMT5, SEH1L, CDC20, CDC6, KPNA2, POLR1G, PRMT1, MCM6, CDC25A, MYC, DKC1, PARP2, ASF1B, UBE2C, NOP16, KIF20A, TYMS, ENO1, MRTO4, NCAPG, KIF18B, EIF5A,
TMPO, CD320, FEN1, DKK1, ODC1, ELOVL6, SHCBP1, CTNNAL1, FJX1, HPRT1, MCAM, CDKN3, DHRS2, TSPAN4, FST, NPM3, CCDC85B, CDK1, DTL, SLC35F2, CCT5, MCM4, PPAT, CDCA3, C1QBP,
PBK, CEP55, BTG3, RUVBL1, GLS, NME1, LMNB2, PNO1, SIVA1, TIPIN, TPX2, ZWINT, PRC1, RRM2, AURKB, RCC1, FSCN1, FGFBP1, PHLDA1, GPRC5A, RANBP1, ATF5, EREG, HNRNPAB, HMGB2,
MCM3, H2AX, MCM5, TRIP13, EIF2S1, CHEK1, CCDC86, HJURP, PTGS2, RFC2, CDT1, DPH2, FOSL1, CDCA4, UCK2, DUSP6, FOXM1, UBE2S, EIF1AX, AURKA, CCND1, IFRD2, PA2G4, YKT6, SUV39H1,
CCNA2, TK1, OIP5, SYNCRIP, LOXL1, MTCL1, MAD2L1, FAM216A, DLGAP5, MCM10, SLC20A1, IER3, GAL, FABP5, PLK1, RAD51, TACC3, PHLDA2, ECT2, ADORA2B, SNRPB, PAICS, CAVIN1, FASN, CAV1,
MELK, SFN, AREG, CKS1B, ABCE1, NUP155, TTK, GINS1, HSPA8, BUB1, DHFR, NOP56, MCM7
